Organism: Homo sapiens
Source: CM4AI KOLF21J CRISPRi Gene Perturbation Atlas, Harmonizome

Up-regulated genes (222):
OSR2 PRR4 CLDN2 OLIG3 RPL5 VCX3A NKX6-2 UNC5D GLDC FZD8 ECH1 LRRC46 ISOC2 GSTM5 ZEB2 TG PRR22 NUDT1 DNASE2B PRSS57 JAK2 FAM180A PLA2G2C PON1 SPRR2F
VASH2 P2RX3 BATF3 SKIC2 RNF31 MAT2A MAP3K19 PGR MT1G AMN ZNRF3 TEDC1 LDHC FOXB2 SMCO1 RBMS3 RASGRP3 GSTP1 PCDHGA11 VSIR SYNE3 ZAR1 CCK GJA10 PCDHA2
PRDX6 SOWAHB SERPINB11 S100A11 WFDC10A CCDC170 DCT C9orf57 SPATA31G1 APPBP2 CRYAA COL15A1 PSMD8 OR2J2 RPSA RPL37 YWHAB CCNB2 CTSS UTS2 ZC3H6 GBP6 TFAP2A SYCP2 HEATR9
NPM1 FOXR1 NIBAN1 UNC13C SAMD11 LSM6 KDM3A AWAT1 PLET1 COX8C HRCT1 H3C13 CLEC12A APOL1 RHCG NTSR1 ZNF281 PNMA3 HSD11B1 TAS2R5 PSMA8 RPS15A FAT4 POLR2G CXCR4
SERPINA10 NAT16 ARHGAP29 SI TNN SCGN NR2F2 CLDN16 PDZD9 NHERF4 ACY3 SPATA31H1 SCN10A KLK6 NR4A3 GALNT5 RPL13 RPL22 TAS2R19 SELE APOA1 ALKBH4 ACSL3 AADACL3 ZNF98
SCEL CABCOCO1 ATOH1 H3C4 SMIM35 TRIM31 VCX3B IL7R GPR26 SOX17 MST1 CYP2C8 APOBEC4 ANO3 PHGDH CSAG3 TYW3 CFHR3 CYP27A1 SLC17A8 PPP2R2B TRIM15 LRRC72 ZNF436 PCDHB6
ALDOB CLDND1 ALX4 LONRF3 GOLGA8T GAN GAMT SPACA3 TRHR OR6F1 LIN28B TMEM176A ABCG5 C3AR1 HCFC1R1 CD34 SBNO1 FAM3A GPR12 LRG1 ABCA8 LILRA5 SSR4 RNF222 CSRP1
CFI CMTM2 P2RX1 NR5A2 NT5C1B RPL19 ERVW-1 WT1 OR7C1 CD300LF KYNU TRAF3IP3 POPDC2 OSGIN1 MAP4K3 DCAF12L2 NXPH4 PLGLB2 PCDHB14 ABCF3 DCK ST18 NOTUM GPR142 ABCC9
SLITRK1 SPATA9 ROM1 C6orf58 RPUSD1 ACSBG2 PRDM7 TAS2R46 IL16 WDR87 FAM81B NPR3 CNTN2 RGMB WDR73 ITGB7 LHX4 OR51M1 PYCR3 TERB1 TMED2 KLC3

Silenced gene: RBM18
